Set: Propylene Glycol-2000 mg/kg in Water-Rat-Liver-1d
Species: Rattus norvegicus
Database: Enrichr library DrugMatrix
Set type: genes differentially expressed in rat or human cells and tissues after a compound
Resource: https://ntp.niehs.nih.gov/drugmatrix/

Up-regulated or higher (311):
Ftcd, Fetub, Glul, Atp5po, Tcp1, Arpin, Mrps35, Fbxw5, Ap2m1, Flna, Haao, Urod, Ncoa1, Alad, Tubb4b, Rnase4, Stx5, Map2k5, Fahd2a, Alas2, Slc39a4, Abcb6, Ncln, Serpina10, Zfand6,
Cyp4f6, Rps15, Sod1, Dhrs3, Cfl1, Psenen, Cops4, Ntmt1, Cars1, Prodh2, Adipor2, Reep6, Cpn1, Nr1h3, Gpat4, Rps8, Cd74, Itpa, Fth1, Cisd3, Eef1g, Sars1, Rsl1d1, Ppdpf, Cuta,
Atp13a1, Tyrobp, Acadl, Psma5, Lipc, RGD1564906, Pigr, Dnpep, Apoe, Ldhal1, Ran, Mxd4, Cyp2c6, Tacr1, Chdh, Rps20, Mst1, Mrpl30, Gchfr, Mtarc2, Acy1, Os9, Lamtor4, Cyp7a1, Sdc2,
Abcc6, C1qc, Macrod1, Ndufs7, Chchd3, Nomo1, Glod5, Sult1a1, Cops6, Etfb, Atp5f1c, Rps3a, Hp, Mpst, Fads2, Asb8, Mvk, Adsl, Use1, Apoa1, Mpnd, Itih4, Gda, Nqo1, Lamp1,
Stard10, Spp2, Vdac3, Plbd2, Clpp, Pcolce, Copz1, Samm50, Puf60, Psmb4, Hnrnpm, Mpp1, Cxcl12, Itih3, Diaph1, Ndufb10, Rps19, Vtn, Jtb, Atp1b1, Rps6, Gars1, Cops2, Acss2, Pts,
Rtcb, Cox7b, Khk, Cavin3, Cox19, Babam2, Ctsh, Psat1, Ndufa5, Tpt1, Alkbh3, Pmpca, Psmd4, Pop5, Gtf2h5, Tmem150a, Tsku, Clta, Nupr1, Nme2, Pxmp2, Cdip1, Mif, Grhpr, Park7,
Fcgrt, Rack1, Timm13, Acaa1b, Slco2b1, LOC100125365, Rbbp7, Nrep, Tmem97, Stmn1, Papss2, Cfap20, Osgin1, C2, Sgta, Rps7-ps20, Eif3g, Prph, Abat, Cbs, F10, Ndufb8, Rbp1, Erap1, Hexa,
Hspa5, Amfr, Eif4a1, Retsat, Proc, Aspg, Alb, Atp5mc1, Mtdh, Lhpp, Rps17, Isca2, Rpl10a, Pemt, Bud31, Tmem214, Ndufs6, C3, Ddc, Man1b1, Rpl29, Tgm2, Akr1a1, Fasn, Nptxr,
Pgcka1, Coq3, Rpl12, Rpl35a, Abcb11, Eif3h, Anpep, Wbp1l, Sparc, Fibp, Mlycd, Pdlim1, RGD1561181, Naxd, Ehd1, Bach1, LOC366772, Rps11, Ndufa3, Abhd2, Slpi, Ppcs, C7h8orf82, Rfc1, Eef2,
Mrpl28, Hrg, Tmem14c, Pc, Ndufb7, Kars1, Usp3, Smpd1, Dgat2, Pmvk, C1qa, Prelid1, Akap17a, Rbis, Pitpnb, Csad, Adora3, Mmp14, Comtd1, Atp5mf, Hmga2, C1qb, Pbld1, Cox14, Sdhb,
Psme1, HSD3B, Tmed9, Man2c1, Aif1, Slc22a7, Slc22a18, Mrpl27, Ctsf, Rpl32, Serpina3c, Rpl39, St3gal6, Fuca1, C4bpb, Psmd2, Rpsa, Nlgn2, Pgk1, Akr7a3, Gcgr, Psmc4, Rnaset2, Psmb10, Son,
Fcna, Urah, Nme3, Eef1b2, Tln1, Uqcrh, Naxe, Cope, Popdc2, Gsta2, Acly, Ip6k1, Slc22a1, Tst, Apoa5, Nop53, Irak1, Gstp1, As3mt, Yars1, Fabp1, Dnajc15, Wdr83os, Agt, Psmb7,
Npc2, Rps5, Phpt1, Atp5f1a, Mvd, Ang, Acads, Smad5, Anapc2, Plcg1, Gpx3

Down-regulated or lower (289):
Rida Dnaja2 Ssr3 Srsf11 Cyb5a C18h18orf32 Cdo1 Asgr1 Lamp2 Gnmt Ces1c Slc10a1 Cyp2c22 LOC120101643 Auh Serpina3n Hspb8 LOC100910973 Cyp2a2 Smim14 Ndufb11 Mat2b P4hb Comt Hacd2
Apcs Wbp2 Cpeb4 Ppp2r1b Sar1b Snx3 Cfi Phb2 Ppa1 Dhtkd1 Selenop Gjb1 Mal2 Sccpdh Mpc1 Havcr1 Rpl10 Itm2c Ghdc Ipo7 Rnls Sec22b Slco1a1 Orm1 SULT1C1
Cpq C9 Nipsnap3a Pole4 Gemin6 Vamp4 Eif5 Nae1 Ahcy Apoa2 Cops9 Pdia3 Ephx1 Tln2 Acsl4 Echs1 Uqcrc2 Cyp1a2 Lyve1 Atp5mc2 Sdf2l1 Maob Creld2 Slc16a1 Apoc1
Nit2 Gpha2 Pfdn5 Srd5a1 Insig2 Ppp1r3c Nipsnap1 Hibadh Pnrc2 Tm4sf4 Ceacam9 Nfe2l2 Ppif Suclg1 Cyp3a23-3a1 Cyp51 Serp1 Arf5 Tsc22d1 Fabp7 Ugt2b15 Lage3 LOC685548 G6pc1 Slc37a4
Psma2 Pgrmc1 Aldh3a2 Slc19a2 Ehhadh Stradb Bsg Txn1 Gnpnat1 Hprt1 Gstm1 Gsta3 Nme1 Selenof Tmpo Slc38a3 Rrp7a Cmbl Sec11a Sult1e1 Golga7 Kcna2 Plg Cbr4 Cmpk1 Enpp2
Psmd6 Tram1 Serpina3m Otc Hsd17b2 Enpep Psmb2 Hspa8 Tmed2 Bkgd Adtrp Slc66a2 RGD1309362 Slc27a2 Tmem205 Prdx4 Cxxc5 Hacl1 Creg1 Ankrd13c Tfrc Sod2 Hadh Tmbim6 Icam1
Ldha Lrp1 RGD1565889 Cd302 Mcee Abhd8 Trnt1 Cycs Swi5 Hao2 Rcbtb2 Nek7 Lcat Manf Dstn Znrf1 Serpini2 Cth C4bpa Rcl1 Cisd1 Sec23b Cdh1 Gdi2 Tspan12
Pabir1 Psma1 Bet1 Vps29 Dram2 Sub1 Mrfap1 Mgst1 Cyp2c11 Rheb Ei24 Scp2 Hspe1 Bcas2 Prkd3 Rpl23 Fbp1 Polr2g Rnf5 Cpb2 Mtch2 Pnrc1 Tbca Fndc3a Cyp2e1
Atp6ap2 Depp1 Kynu Ammecr1l Slc2a2 Hsd3b7 Pon1 Cstb Bri3 Degs1 Azgp1 Akr1c14 Zfp36l1 Mrpl53 Higd2a Tat Perp S100b Abi1 Dpys Kdelr2 Akr1d1 Uox Pdia4 Dpyd
Spcs3 Canx Sdcbp Ythdf3 Mrps7 Cib1 Adi1 Cdc42 Ugp2 Dio1 Fgb Srsf5 Hadhb Atp5pb Arf4 Ivns1abp Mtarc1 Ubqln1 Adh1c Hsd17b6 Acsl1 Katnbl1 Copa Sc5d Abhd14b
Ctsc Lamtor2 Marchf6 G0s2 Asic3 Inpp5b Ibsp Mrps5 Gamt Acox1 Pcbp1 Ttn Skic8 Cd1d1 Cdc50a Nedd4 Clpx Txnip Prdx1 Pck1 Vps51 Cp Serpind1 Aldh6a1 Pgap6
Sephs2 Shmt2 Acaa2 C1h11orf58 Ccdc47 Rmnd5a Ppp1cc Lamtor1 Amacr Ca3 Npm1 Timm23 Baat
